Organism: Homo sapiens
Source: Harmonizome dataset Tahoe Therapeutics Tahoe 100M Perturbation Atlas
Set type: drug perturbation
Association: gene-drug perturbation associations by differential expression of gene following drug perturbation
Measurement: gene expression by RNA-seq

Increased expression (100):
- COL11A1 (collagen type XI alpha 1 chain)
- PABPC1 (poly(A) binding protein cytoplasmic 1)
- PEG10 (paternally expressed 10)
- HSP90AB1 (heat shock protein 90 alpha family class B member 1)
- THBS1 (thrombospondin 1)
- HSPD1 (heat shock protein family D (Hsp60) member 1)
- IMMP2L (inner mitochondrial membrane peptidase subunit 2)
- ERBB4 (erb-b2 receptor tyrosine kinase 4)
- NFKBIA (NFKB inhibitor alpha)
- CDH6 (cadherin 6)
- GNAS (GNAS complex locus)
- USP53 (ubiquitin specific peptidase 53)
- CDH10 (cadherin 10)
- YES1 (YES proto-oncogene 1, Src family tyrosine kinase)
- RAPGEF2 (Rap guanine nucleotide exchange factor 2)
- SF3B1 (splicing factor 3b subunit 1)
- LAMC1 (laminin subunit gamma 1)
- PDIA6 (protein disulfide isomerase family A member 6)
- CITED2 (Cbp/p300 interacting transactivator with ED-rich tail 2)
- COL1A2 (collagen type I alpha 2 chain)
- ZEB2 (zinc finger E-box binding homeobox 2)
- NCKAP1 (NCK associated protein 1)
- POLR2B (RNA polymerase II subunit B)
- NUP58 (nucleoporin 58)
- ZFP36L1 (ZFP36 like 1 zinc finger CCCH-type)
- ERO1A (endoplasmic reticulum oxidoreductase 1 alpha)
- PFN1 (profilin 1)
- STRN3 (striatin 3)
- PRKDC (protein kinase, DNA-activated, catalytic subunit)
- MED13L (mediator complex subunit 13L)
- PGK1 (phosphoglycerate kinase 1)
- ITGB1 (integrin subunit beta 1)
- ANKRD33B (ankyrin repeat domain 33B)
- SPTBN1 (spectrin beta, non-erythrocytic 1)
- WSB1 (WD repeat and SOCS box containing 1)
- ENAH (ENAH actin regulator)
- EMP1 (epithelial membrane protein 1)
- SRP54 (signal recognition particle 54)
- ADGRL2 (adhesion G protein-coupled receptor L2)
- TSC22D2 (TSC22 domain family member 2)
- ITGAV (integrin subunit alpha V)
- HCN1 (hyperpolarization activated cyclic nucleotide gated potassium channel 1)
- LDHA (lactate dehydrogenase A)
- SOX2 (SRY-box transcription factor 2)
- USP9X (ubiquitin specific peptidase 9 X-linked)
- HNRNPDL (heterogeneous nuclear ribonucleoprotein D like)
- EEF2 (eukaryotic translation elongation factor 2)
- CHD1 (chromodomain helicase DNA binding protein 1)
- BMPR1A (bone morphogenetic protein receptor type 1A)
- LUC7L3 (LUC7 like 3 pre-mRNA splicing factor)
- PGAP1 (post-GPI attachment to proteins inositol deacylase 1)
- NAP1L1 (nucleosome assembly protein 1 like 1)
- PUM1 (pumilio RNA binding family member 1)
- CABLES1 (Cdk5 and Abl enzyme substrate 1)
- PDIA3 (protein disulfide isomerase family A member 3)
- DDIT4 (DNA damage inducible transcript 4)
- SLIT2 (slit guidance ligand 2)
- CDC73 (cell division cycle 73)
- CALCR (calcitonin receptor)
- CFL2 (cofilin 2)
- LYST (lysosomal trafficking regulator)
- PRPF8 (pre-mRNA processing factor 8)
- TNKS (tankyrase)
- JUN (Jun proto-oncogene, AP-1 transcription factor subunit)
- ROBO1 (roundabout guidance receptor 1)
- UPP1 (uridine phosphorylase 1)
- TM7SF3 (transmembrane 7 superfamily member 3)
- BRD4 (bromodomain containing 4)
- MKI67 (marker of proliferation Ki-67)
- MACF1 (microtubule actin crosslinking factor 1)
- CALU (calumenin)
- KLF10 (KLF transcription factor 10)
- PCBP2 (poly(rC) binding protein 2)
- YY1 (YY1 transcription factor)
- SRRM1 (serine and arginine repetitive matrix 1)
- NFE2L1 (NFE2 like bZIP transcription factor 1)
- SEMA3D (semaphorin 3D)
- FBXO11 (F-box protein 11)
- ANXA2 (annexin A2)
- PTP4A2 (protein tyrosine phosphatase 4A2)
- IPO7 (importin 7)
- TRIO (trio Rho guanine nucleotide exchange factor)
- METAP2 (methionyl aminopeptidase 2)
- ANXA1 (annexin A1)
- TAX1BP1 (Tax1 binding protein 1)
- ADGRG6 (adhesion G protein-coupled receptor G6)
- RPS2 (ribosomal protein S2)
- MKLN1 (muskelin 1)
- LSM14A (LSM14A mRNA processing body assembly factor)
- ARIH1 (ariadne RBR E3 ubiquitin protein ligase 1)
- GDI1 (GDP dissociation inhibitor 1)
- IWS1 (interacts with SUPT6H, CTD assembly factor 1)
- BCAT1 (branched chain amino acid transaminase 1)
- AHCTF1 (AT-hook containing transcription factor 1)
- TAF1D (TATA-box binding protein associated factor, RNA polymerase I subunit D)
- CLTC (clathrin heavy chain)
- CALR (calreticulin)
- PSMD2 (proteasome 26S subunit ubiquitin receptor, non-ATPase 2)
- HSP90B1 (heat shock protein 90 beta family member 1)
- ZNF608 (zinc finger protein 608)

Decreased expression (100):
- TMSB10 (thymosin beta 10)
- GAPDH (glyceraldehyde-3-phosphate dehydrogenase)
- RPS16 (ribosomal protein S16)
- TPT1 (tumor protein, translationally-controlled 1)
- CTNNA2 (catenin alpha 2)
- VIM (vimentin)
- RPLP1 (ribosomal protein lateral stalk subunit P1)
- ATP5F1B (ATP synthase F1 subunit beta)
- RPS6 (ribosomal protein S6)
- RPS21 (ribosomal protein S21)
- TMSB4X (thymosin beta 4 X-linked)
- RPL38 (ribosomal protein L38)
- GPC3 (glypican 3)
- G2E3 (G2/M-phase specific E3 ubiquitin protein ligase)
- DEK (DEK proto-oncogene)
- RPS19 (ribosomal protein S19)
- RPL19 (ribosomal protein L19)
- ANKRD12 (ankyrin repeat domain 12)
- RPLP2 (ribosomal protein lateral stalk subunit P2)
- HNRNPA2B1 (heterogeneous nuclear ribonucleoprotein A2/B1)
- HS3ST5 (heparan sulfate-glucosamine 3-sulfotransferase 5)
- CNRIP1 (cannabinoid receptor interacting protein 1)
- PARD3B (par-3 family cell polarity regulator beta)
- RPL5 (ribosomal protein L5)
- RPLP0 (ribosomal protein lateral stalk subunit P0)
- BACH2 (BACH transcriptional regulator 2)
- RPL32 (ribosomal protein L32)
- HMGB1 (high mobility group box 1)
- CALM3 (calmodulin 3)
- TXNRD1 (thioredoxin reductase 1)
- UBC (ubiquitin C)
- COTL1 (coactosin like F-actin binding protein 1)
- RPL34 (ribosomal protein L34)
- SBF2 (SET binding factor 2)
- MDK (midkine)
- RAB31 (RAB31, member RAS oncogene family)
- RPS8 (ribosomal protein S8)
- TOX (thymocyte selection associated high mobility group box)
- RPL31 (ribosomal protein L31)
- RPS11 (ribosomal protein S11)
- RPS29 (ribosomal protein S29)
- RPS13 (ribosomal protein S13)
- RPS27A (ribosomal protein S27a)
- ERC2 (ELKS/RAB6-interacting/CAST family member 2)
- RAN (RAN, member RAS oncogene family)
- PSMA7 (proteasome 20S subunit alpha 7)
- LOC102724023 (glutamine amidotransferase class 1 domain containing 3B)
- S100A9 (S100 calcium binding protein A9)
- RPL28 (ribosomal protein L28)
- RPL12 (ribosomal protein L12)
- CHCHD2 (coiled-coil-helix-coiled-coil-helix domain containing 2)
- RPL36A (ribosomal protein L36a)
- TOP1 (DNA topoisomerase I)
- PNRC1 (proline rich nuclear receptor coactivator 1)
- RB1CC1 (RB1 inducible coiled-coil 1)
- DEPDC1 (DEP domain containing 1)
- STAT1 (signal transducer and activator of transcription 1)
- TMEM263 (transmembrane protein 263)
- DNAH14 (dynein axonemal heavy chain 14)
- PALS1 (protein associated with LIN7 1, MAGUK p55 family member)
- EIF5AL1 (eukaryotic translation initiation factor 5A like 1)
- RPS5 (ribosomal protein S5)
- MYL6 (myosin light chain 6)
- H3-3B (H3.3 histone B)
- TUBA1B (tubulin alpha 1b)
- RPL8 (ribosomal protein L8)
- ENO1 (enolase 1)
- KHSRP (KH-type splicing regulatory protein)
- SMYD3 (SET and MYND domain containing 3)
- RPS25 (ribosomal protein S25)
- RASAL2 (RAS protein activator like 2)
- CENPE (centromere protein E)
- H1-0 (H1.0 linker histone)
- GARS1 (glycyl-tRNA synthetase 1)
- NUCKS1 (nuclear casein kinase and cyclin dependent kinase substrate 1)
- ELF2 (E74 like ETS transcription factor 2)
- KIF20B (kinesin family member 20B)
- PRRC2C (proline rich coiled-coil 2C)
- ZFR (zinc finger RNA binding protein)
- EGFR (epidermal growth factor receptor)
- TOMM20 (translocase of outer mitochondrial membrane 20)
- SQSTM1 (sequestosome 1)
- PCLO (piccolo presynaptic cytomatrix protein)
- MTDH (metadherin)
- CENPF (centromere protein F)
- NBEAL1 (neurobeachin like 1)
- FOXP1 (forkhead box P1)
- ATP5MG (ATP synthase membrane subunit g)
- RPL35A (ribosomal protein L35a)
- TBCA (tubulin folding cofactor A)
- N4BP2L2 (NEDD4 binding protein 2 like 2)
- PDCD5 (programmed cell death 5)
- SUN3 (Sad1 and UNC84 domain containing 3)
- RPL35 (ribosomal protein L35)
- EXOC6B (exocyst complex component 6B)
- STAU1 (staufen double-stranded RNA binding protein 1)
- MT2A (metallothionein 2A)
- GLO1 (glyoxalase I)
- CALM2 (calmodulin 2)
- NIBAN1 (niban apoptosis regulator 1)

Gene set: Flutamide_NCI-H661
Flutamide perturbation in NCI-H661 cell line (Tahoe Therapeutics)
